Gene list: CPC018 NPC 24H-BRD-K15519488-10.0
Species: Homo sapiens
Database: Enrichr library LINCS L1000 Chem Pert
Set type: genes differentially expressed after treatment with a drug or compound
Resource: https://clue.io/

Up-regulated or higher (86):
PRNP CEBPZ KCNK7 TUBB3 ATP6V0B ETF1 ITGB5 DUSP22 PPP1R14B LRFN4 ELF5 KRIT1 TCF3 ARHGAP28 API5 ARB2A KAT7 ITGB1BP1 FBLN2 MLN SACM1L ITGB6 CACNA1H ITPR1 IQSEC3
JAK2 EPB41L2 NFATC3 LILRB3 DNAJB2 EDEM3 SNRPD3 UBQLN2 BIN3 LMX1B KCNF1 CRELD2 PNP IFNAR1 ATP2B1 WSB1 SUPV3L1 CNDP2 CEBPA XPNPEP1 DRD1 GAPDH POLD4 PFKL ZNF132
FOXC2 HOMER2 PNMA2 CD244 KLHL22 HSPA4 ALDH9A1 EMC7 NFIB PTPN1 KHDRBS3 HNRNPH3 ALDOA MARCKS TUBB4B CREB1 ST8SIA3 FEZ2 RBM34 EYA2 NRG1 CEP104 FXYD7 HS6ST1 SUB1
FASTKD5 FBXO21 CYP2A7P1 HNRNPH2 CTBP2 B9D2 LGI1 ATF1 GMDS ITGA2B LPAR2

Down-regulated or lower (87):
CACTIN, CALM3, BLOC1S1, AKTIP, COX7A2, DHRS2, ENTREP3, CRYGA, CYP1A1, PPP1CA, CYTL1, CEP85, HHLA1, REX1BD, APBA1, ADAM23, CEP57, DUSP26, FOXK2, IFRD1, HAGH, FAM120A, PDLIM1, GYS1, BCL7A,
RFC2, LPCAT4, C1orf35, C3, CD55, CPOX, CREB1, FGA, GRIK1, ACYP2, EIF3M, CD164, ELP5, FAM149B1, ANKRD13C-DT, ASPH, CCR9, ALX3, CAP2, ETHE1, CA7, COPZ2, GDPD5, C2, BFSP1,
CLTB, CD3E, HERC6, KXD1, AICDA, AP1S2, GPX1, METRN, ITGB3, TSPOAP1, CAPRIN2, GRN, CPN2, BICD1, F7, NIBAN1, DENR, ARHGAP25, FZD9, CRYGC, PTK2B, CENPN, ECEL1, NUDT9, GATA4,
CRYGB, CDK10, AOAH, CCL22, PSMC6, CGREF1, CPSF7, DNAJB1, DYRK1B, DDX39A, APBB2, KCND2
